Organism: Homo sapiens
Source: Harmonizome dataset Carcinogenome Chemical Perturbation Carcinogenicity Signatures
Set type: small molecule perturbation
Association: gene-small molecule perturbation associations by differential expression of gene following small molecule perturbation
Measurement: gene expression by L1000 assay

Increased expression (9):
- CCDC85B (coiled-coil domain containing 85B)
- PCK2 (phosphoenolpyruvate carboxykinase 2, mitochondrial)
- ACAA1 (acetyl-CoA acyltransferase 1)
- DRAP1 (DR1 associated protein 1)
- MMP1 (matrix metallopeptidase 1)
- ACBD3 (acyl-CoA binding domain containing 3)
- TOMM34 (translocase of outer mitochondrial membrane 34)
- PNKP (polynucleotide kinase 3'-phosphatase)
- TSPAN4 (tetraspanin 4)

Decreased expression (27):
ANKRD10, WASHC4, XPNPEP1, HOXA5, HSPA1A, MRPS2, HAT1, PAEP, HMGCS1, BASP1, TRAPPC6A, INSIG1, PPY, PMM2, NSDHL, HMGCR, TLK2, PIH1D1, PPP1R26, VAT1, TSC1, DYNC1I2, PIERCE1, HOXA4, P2RX1,
SYNE2, RASAL2

Set: CRCGN016_MCF10A.TP53.M_24H:F06
triclosan 11.22 um perturbation at 24 h in MCF10A.TP53.M (Carcinogenome)
